# Ponatinib_NCI-H2347

Organism: Homo sapiens
Source: Harmonizome dataset Tahoe Therapeutics Tahoe 100M Perturbation Atlas
Set type: drug perturbation
Association: gene-drug perturbation associations by differential expression of gene following drug perturbation
Measurement: gene expression by RNA-seq

Ponatinib perturbation in NCI-H2347 cell line (Tahoe Therapeutics)

Increased expression (100):
- HSP90B1 (heat shock protein 90 beta family member 1)
- HSPA5 (heat shock protein family A (Hsp70) member 5)
- TPT1 (tumor protein, translationally-controlled 1)
- CALR (calreticulin)
- RPS3 (ribosomal protein S3)
- HMGA1 (high mobility group AT-hook 1)
- RPL35A (ribosomal protein L35a)
- RPS29 (ribosomal protein S29)
- LAMB3 (laminin subunit beta 3)
- TACSTD2 (tumor associated calcium signal transducer 2)
- HMGB2 (high mobility group box 2)
- EEF1G (eukaryotic translation elongation factor 1 gamma)
- PABPC1 (poly(A) binding protein cytoplasmic 1)
- RPL13A (ribosomal protein L13a)
- CANX (calnexin)
- MYL6 (myosin light chain 6)
- HNRNPA2B1 (heterogeneous nuclear ribonucleoprotein A2/B1)
- RPL5 (ribosomal protein L5)
- RPL37A (ribosomal protein L37a)
- RPLP2 (ribosomal protein lateral stalk subunit P2)
- RPS8 (ribosomal protein S8)
- ZNF292 (zinc finger protein 292)
- HNRNPU (heterogeneous nuclear ribonucleoprotein U)
- RPL23 (ribosomal protein L23)
- MYH9 (myosin heavy chain 9)
- SLC38A1 (solute carrier family 38 member 1)
- BHLHE40 (basic helix-loop-helix family member e40)
- RPL6 (ribosomal protein L6)
- HNRNPA1 (heterogeneous nuclear ribonucleoprotein A1)
- LMNA (lamin A/C)
- RACK1 (receptor for activated C kinase 1)
- SPTBN1 (spectrin beta, non-erythrocytic 1)
- PPP1R15A (protein phosphatase 1 regulatory subunit 15A)
- RPL26 (ribosomal protein L26)
- RPL8 (ribosomal protein L8)
- CALU (calumenin)
- RPL18 (ribosomal protein L18)
- LAMC2 (laminin subunit gamma 2)
- NAP1L1 (nucleosome assembly protein 1 like 1)
- EIF1 (eukaryotic translation initiation factor 1)
- RPS19 (ribosomal protein S19)
- RAD21 (RAD21 cohesin complex component)
- RPL36 (ribosomal protein L36)
- NAMPT (nicotinamide phosphoribosyltransferase)
- HNRNPH1 (heterogeneous nuclear ribonucleoprotein H1)
- ABL2 (ABL proto-oncogene 2, non-receptor tyrosine kinase)
- P4HB (prolyl 4-hydroxylase subunit beta)
- RPL34 (ribosomal protein L34)
- HSPA8 (heat shock protein family A (Hsp70) member 8)
- STC2 (stanniocalcin 2)
- RPS21 (ribosomal protein S21)
- RPS27 (ribosomal protein S27)
- RPL38 (ribosomal protein L38)
- PEG10 (paternally expressed 10)
- ASPH (aspartate beta-hydroxylase)
- RPS13 (ribosomal protein S13)
- FAM13A (family with sequence similarity 13 member A)
- RPL36A (ribosomal protein L36a)
- EPCAM (epithelial cell adhesion molecule)
- KDM3A (lysine demethylase 3A)
- FLNA (filamin A)
- YBX3 (Y-box binding protein 3)
- CTSD (cathepsin D)
- S100A9 (S100 calcium binding protein A9)
- YBX1 (Y-box binding protein 1)
- ANLN (anillin, actin binding protein)
- GANAB (glucosidase II alpha subunit)
- RPS10 (ribosomal protein S10)
- TMEM59 (transmembrane protein 59)
- RPS27A (ribosomal protein S27a)
- RPL37 (ribosomal protein L37)
- KLF6 (KLF transcription factor 6)
- CRABP2 (cellular retinoic acid binding protein 2)
- RLF (RLF zinc finger)
- TMED9 (transmembrane p24 trafficking protein 9)
- TPM3 (tropomyosin 3)
- ENO1 (enolase 1)
- CD55 (CD55 molecule (Cromer blood group))
- GOLGA4 (golgin A4)
- ERO1A (endoplasmic reticulum oxidoreductase 1 alpha)
- RPL7A (ribosomal protein L7a)
- ERC2 (ELKS/RAB6-interacting/CAST family member 2)
- NACA (nascent polypeptide associated complex subunit alpha)
- COX6C (cytochrome c oxidase subunit 6C)
- TFRC (transferrin receptor)
- SDC4 (syndecan 4)
- RPL11 (ribosomal protein L11)
- TMED2 (transmembrane p24 trafficking protein 2)
- DDIT4 (DNA damage inducible transcript 4)
- PLEC (plectin)
- HLA-A (major histocompatibility complex, class I, A)
- MACC1 (MET transcriptional regulator MACC1)
- ATP6V0E1 (ATPase H+ transporting V0 subunit e1)
- LMAN2 (lectin, mannose binding 2)
- TUFT1 (tuftelin 1)
- HMGB1 (high mobility group box 1)
- FLNB (filamin B)
- WSB1 (WD repeat and SOCS box containing 1)
- PTPRF (protein tyrosine phosphatase receptor type F)
- ELF3 (E74 like ETS transcription factor 3)

Decreased expression (100):
ITGA2, HSP90AA1, ZFP36L1, YWHAZ, POTEF, ACTG1, MYO6, TOP1, UBA6, TRIO, MBOAT2, IFI27, GAPDH, GPRC5A, FNDC3B, ERRFI1, ADAM9, PTPN12, FTL, RNF145, S100A6, ERBIN, CD2AP, PHLDA1, NDRG1,
CCNL1, LMO7, GRB10, SLMAP, PARP14, RBPJ, TSC22D2, FXR1, FAM3C, ZFAND3, HSP90AB1, ITGB1, NAV2, RALGPS2, RPLP1, IFI16, BZW1, TXNRD1, PTBP3, SMURF1, CALM1, MAP1B, PTK2, EDIL3, SERPINB1,
TMSB10, UBE2D3, PKM, SMURF2, TBL1XR1, RICTOR, ITCH, ITGAV, PDLIM5, ZC3H11A, USP3, STRN3, LIMCH1, CAPN2, VDAC1, EIF4G2, TMBIM6, FHIT, MSN, EIF2AK2, RPLP0, BBX, ARHGAP29, TES, TUBA1B,
TOP2A, ACTR3, COPA, CCND1, TMEM165, CXCL8, NKTR, DDX60, RCOR1, TANC2, LNPEP, TRAM1, TP53BP2, NF1, SKAP2, FUT8, FNBP1L, CTNNB1, FOSL1, PERP, TEAD1, LPP, SEMA3A, F3, SEMA3B
